STRADA
Homo sapiens, Enrichr library LINCS L1000 CRISPR KO Consensus Sigs

Set type: genes differentially expressed after knockdown, knockout, mutation or overexpression of the named gene
Resource: https://maayanlab.cloud/sigcom-lincs/#/Download

Up-regulated or higher (243):
ADA2 ADD3 ADGRG1 ADI1 AHI1 AK4 AKAP7 AKR1A1 ALAD ALDH1A1 ANP32E ANPEP ANXA5 ANXA6 APOA2 ASCL1 ASF1B ASH2L ASRGL1 ATF5 ATP5F1D ATXN1 BCAT1 BGN BIRC5
BST2 C2CD5 CAB39 CALR CBR3 CCDC170 CCNA2 CCP110 CD14 CD2 CD59 CD9 CDC20 CDC42 CDCA3 CDKN1B CDS1 CES1 CHI3L1 CLDN10 CLEC11A CLEC7A CLIC3 CLU COG2
COL9A3 COQ8A CPNE1 CRYL1 CST3 CTSH CXCL12 CXCL9 CYP27A1 DDHD2 DLGAP5 DLK1 DMD DRC9 ECI2 EFEMP1 EHBP1 EIF4EBP1 EPB41L4B EPHB4 ERLIN2 ESR1 EXPH5 F2R F3
FABP7 FAM162A FBLN5 FBN2 FBP1 FGFR3 FKBP14 FMO2 FTH1 G3BP1 GALNT6 GAS2L1 GLTP GLUL GMDS GNAI2 GNAQ GPC3 GPSM2 GRAMD1C GSTP1 GTSE1 HEPH HMGCS2 HNRNPA0
HOPX HSDL2 ID1 ID3 ID4 IDH2 IGFBP2 IL17RB IQGAP2 IRF6 ITPRID2 KCNN4 KIF1B KIF20A KRT5 LEF1 LEFTY1 LIMA1 LIN7C LMO4 LTA4H LTBP1 LYZ MAGT1 MAL
MAMLD1 MANSC1 MAP2K6 MCUR1 MECOM MEIS1 MEX3D MFAP2 MMP12 MPZL2 MREG MRPL23 MRPS18B MSX1 MT1F MT1H MUC5B MYB NANS NDFIP1 NDP NDRG1 NDRG2 NEBL NEK2
NLGN4X NOD2 NQO2 NR1H3 NRN1 OPHN1 PADI2 PALMD PBX1 PCYOX1 PDIA3 PEG3 PERP PEX2 PI3 PIP5K1B PLEKHJ1 PLIN3 PLK1 PLPBP PLSCR4 PMP2 PODXL POSTN PRMT1
PSAP PSMC3 PSMD10 PTCH1 PTPRZ1 PXMP2 QKI RAB25 RAD23B RBP1 RGCC RHOC RMI1 RNH1 RXRA S100A7 SCAND1 SCD SCGB2A1 SDC1 SDF2L1 SEC61A1 SERP1 SERPINA1 SERPINE2
SFRP1 SHLD2 SHTN1 SLC22A4 SLC26A2 SLC2A3 SLC31A1 SMCO4 SNCA SNCAIP SOX17 SPARCL1 SPRED2 SQOR SRSF6 ST3GAL6 ST6GALNAC2 STAR STAT1 SUB1 SUCLG2 SULT1E1 TAF15 TAGLN2 TCTN2
TECR TFF3 THYN1 TMT1A TNS3 TOX TPM4 TPPP3 TPX2 TYMP TYRP1 UBE2E3 UBE2S VWA8 WFS1 WNT5A YIPF5 ZNF106

Down-regulated or lower (245):
CCL4, TGFA, HGS, MMP8, ANXA1, RHBDF2, GNG11, SST, LGALS3BP, ENDOD1, NCAM1, PXN, REG1A, ITGAM, POLG2, TARP, NID2, SLC25A4, PELO, ASS1, CNIH4, ATP6V1C1, PROCR, CSNK1D, CRABP2,
RNF144A, HTATIP2, AKR1C2, DEFA4, BBX, SLC30A1, TXNDC9, ZWINT, GALC, TPBG, MMP1, TNFRSF10B, SMG8, LIF, TGFBI, ASNS, STK10, TRIB3, DDIT3, VCL, ERBB2, WT1, HEATR1, PPP1R1A, COCH,
AREG, DYRK3, DNAJB1, OPN3, DNAJA3, JCHAIN, GALNT14, LAPTM4B, KRT19, PLPP1, TFPI2, EIF1AY, THSD7A, WDR45B, ALOX5, SYNM, PTGER4, TACSTD2, CTBP2, MMP7, PDE4D, DUSP10, UPP1, IPO13, PIEZO2,
SIPA1, CFD, TCN1, PHACTR1, CSGALNACT1, PLAU, GPX3, LCN2, DCBLD2, GDF15, GEM, CHORDC1, DCLK1, CLGN, DUS1L, CCL20, CITED2, CCN3, MYC, HSPA6, PTGER2, C2CD2, CSRP2, HSPA1A, RNASE1,
INHBA, PCNA, CXCL14, STX4, CEACAM6, P2RX5, UBE2Q1, MEST, CEACAM8, BID, WASL, SLC38A1, LBH, WASF1, UBE3C, NME4, MMD, KLK3, YTHDF1, KHDRBS3, UCHL1, CXCL5, ADGRL2, HDAC9, PLAAT3,
PARP8, IGLL1, SMURF2, INA, FGB, CAP2, JMJD6, PCLAF, CNN3, ELF4, EGR3, KDM5A, PLP2, GCNT3, PLIN2, AQP3, BTG1, FKBP4, ACTG2, PNMA8A, MET, GREM1, BAMBI, CYP1B1, UXS1,
APOD, PLK2, PMAIP1, CHAC1, CASK, BICC1, SNX11, PCOLCE2, TSPYL5, PFKP, MPDZ, SLC2A6, IL7R, CXCL1, TIMP1, P4HA2, PTS, GNAS, TRIP6, ITGA3, SMAD7, LXN, TENT5A, ZBTB16, TNFAIP8,
GADD45A, STX3, SERPINB2, HGF, RNF167, MTF2, DEGS1, CTSA, SGCE, SYNE1, CASP10, CD58, LDOC1, IRS2, INAVA, TPSAB1, ZNF395, TIPARP, GLS, CRABP1, SMAD3, BHMT2, RIT1, MXRA7, SPAG9,
KRT8, WASHC4, COL11A1, CXCR4, LRP10, HAUS3, RTN2, AKR1B1, SPATA20, FHL1, DUSP5, NPTX2, PIK3CA, CTSG, CYFIP2, ZEB2, ATP6V1G1, ITGA4, SNAI2, NVL, ZNF12, QPCT, HSPB8, MBP, ANXA4,
CENPU, RAB5B, AKR1C1, CHGB, GPNMB, MSMB, AKAP12, GUCY1A1, AHNAK2, STK26, RIPK2, CST6, ACLY, IER5, ALDH1A3, CCNG2, PSMD12, RRAGD, PAK1, WDR26
